tolnaftate-4805
Homo sapiens, Harmonizome dataset CMAP Signatures of Differentially Expressed Genes for Small Molecules

Set type: small molecule perturbation
Association: gene-small molecule associations by differential expression of gene following small molecule perturbation
Measurement: gene expression by microarray

Increased expression (99):
- ADH5 (alcohol dehydrogenase 5 (class III), chi polypeptide)
- AIDA (axin interactor, dorsalization associated)
- AKAP10 (A-kinase anchoring protein 10)
- AKTIP (AKT interacting protein)
- ALDH3B2 (aldehyde dehydrogenase 3 family member B2)
- ALDOAP2 (ALDOA pseudogene 2)
- ARID4B (AT-rich interaction domain 4B)
- ATG5 (autophagy related 5)
- ATM (ATM serine/threonine kinase)
- BRD3OS (BRD3 opposite strand)
- BRIP1 (BRCA1 interacting DNA helicase 1)
- C6orf62 (chromosome 6 open reading frame 62)
- CA4 (carbonic anhydrase 4)
- CALM1 (calmodulin 1)
- CALU (calumenin)
- CAPRIN1 (cell cycle associated protein 1)
- CCNG2 (cyclin G2)
- CD46 (CD46 molecule)
- CDC25C (cell division cycle 25C)
- CHRM3 (cholinergic receptor muscarinic 3)
- CLDND1 (claudin domain containing 1)
- CLGN (calmegin)
- COX6A2 (cytochrome c oxidase subunit 6A2)
- CTBS (chitobiase)
- DEGS1 (delta 4-desaturase, sphingolipid 1)
- EFNA3 (ephrin A3)
- ENTPD7 (ectonucleoside triphosphate diphosphohydrolase 7)
- EPOR (erythropoietin receptor)
- ETNK1 (ethanolamine kinase 1)
- EXOC5 (exocyst complex component 5)
- FAS (Fas cell surface death receptor)
- FDX1 (ferredoxin 1)
- FFAR3 (free fatty acid receptor 3)
- FH (fumarate hydratase)
- GABPA (GA binding protein transcription factor subunit alpha)
- GPNMB (glycoprotein nmb)
- GULP1 (GULP PTB domain containing engulfment adaptor 1)
- HERC4 (HECT and RLD domain containing E3 ubiquitin protein ligase 4)
- HSPA4 (heat shock protein family A (Hsp70) member 4)
- KCNG1 (potassium voltage-gated channel modifier subfamily G member 1)
- KCNH2 (potassium voltage-gated channel subfamily H member 2)
- KLF13 (KLF transcription factor 13)
- LOC440434
- MAP3K2 (mitogen-activated protein kinase kinase kinase 2)
- MAPK1 (mitogen-activated protein kinase 1)
- MAPRE1 (microtubule associated protein RP/EB family member 1)
- MCL1 (MCL1 apoptosis regulator, BCL2 family member)
- MCM4 (minichromosome maintenance complex component 4)
- MDM2 (MDM2 proto-oncogene)
- MS4A1 (membrane spanning 4-domains A1)
- MTM1 (myotubularin 1)
- NCKAP1 (NCK associated protein 1)
- NEK3 (NIMA related kinase 3)
- NOTCH2 (notch receptor 2)
- NPR3 (natriuretic peptide receptor 3)
- NXT2 (nuclear transport factor 2 like export factor 2)
- PARD6B (par-6 family cell polarity regulator beta)
- PICALM (phosphatidylinositol binding clathrin assembly protein)
- POT1 (protection of telomeres 1)
- PRP4K (pre-mRNA processing factor kinase PRP4K)
- PSEN2 (presenilin 2)
- PTCH1 (patched 1)
- PTPN12 (protein tyrosine phosphatase non-receptor type 12)
- RAB35 (RAB35, member RAS oncogene family)
- RAB5A (RAB5A, member RAS oncogene family)
- RALB (RAS like proto-oncogene B)
- RARG (retinoic acid receptor gamma)
- RFC3 (replication factor C subunit 3)
- RNF146 (ring finger protein 146)
- RNFT1 (ring finger protein, transmembrane 1)
- RPS14 (ribosomal protein S14)
- RRM1 (ribonucleotide reductase catalytic subunit M1)
- RRN3P1 (RRN3 pseudogene 1)
- SCAMP1 (secretory carrier membrane protein 1)
- SCYL2 (SCY1 like pseudokinase 2)
- SEMA7A (semaphorin 7A (JohnMiltonHagen blood group))
- SGPP1 (sphingosine-1-phosphate phosphatase 1)
- SIRT4 (sirtuin 4)
- SKI (SKI proto-oncogene)
- SLC1A4 (solute carrier family 1 member 4)
- SLC35E2A (solute carrier family 35 member E2A (pseudogene))
- SLC3A1 (solute carrier family 3 member 1)
- SNX13 (sorting nexin 13)
- SNX2 (sorting nexin 2)
- SOD2 (superoxide dismutase 2)
- SQLE (squalene epoxidase)
- SRSF1 (serine and arginine rich splicing factor 1)
- STAT1 (signal transducer and activator of transcription 1)
- STC1 (stanniocalcin 1)
- SYCE1L (synaptonemal complex central element protein 1 like)
- TAF9B (TATA-box binding protein associated factor 9b)
- TCP11L1 (t-complex 11 like 1)
- TFDP1 (transcription factor Dp-1)
- TMEM230 (transmembrane protein 230)
- TRIM23 (tripartite motif containing 23)
- VAMP3 (vesicle associated membrane protein 3)
- VAMP4 (vesicle associated membrane protein 4)
- WSB1 (WD repeat and SOCS box containing 1)
- ZNF675 (zinc finger protein 675)

Decreased expression (97):
- PIM2 (Pim-2 proto-oncogene, serine/threonine kinase)
- SH2D4A (SH2 domain containing 4A)
- CD82 (CD82 molecule)
- RAD54L2 (RAD54 like 2)
- MAP2 (microtubule associated protein 2)
- TIMM50 (translocase of inner mitochondrial membrane 50)
- MAPK12 (mitogen-activated protein kinase 12)
- SCD5 (stearoyl-CoA desaturase 5)
- MED24 (mediator complex subunit 24)
- MUC3B (mucin 3B, cell surface associated)
- DHX35 (DEAH-box helicase 35)
- NEUROD4 (neuronal differentiation 4)
- SLC35C1 (solute carrier family 35 member C1)
- PLD2 (phospholipase D2)
- PIGQ (phosphatidylinositol glycan anchor biosynthesis class Q)
- HS3ST3A1 (heparan sulfate-glucosamine 3-sulfotransferase 3A1)
- TPCN1 (two pore segment channel 1)
- FBXL6 (F-box and leucine rich repeat protein 6)
- IQSEC2 (IQ motif and Sec7 domain ArfGEF 2)
- ERN2 (endoplasmic reticulum to nucleus signaling 2)
- FSD1 (fibronectin type III and SPRY domain containing 1)
- PYCR3 (pyrroline-5-carboxylate reductase 3)
- UBQLN4 (ubiquilin 4)
- RPRD2 (regulation of nuclear pre-mRNA domain containing 2)
- HSPA1L (heat shock protein family A (Hsp70) member 1 like)
- SLC25A22 (solute carrier family 25 member 22)
- ACTL8 (actin like 8)
- PDE12 (phosphodiesterase 12)
- TWF2 (twinfilin actin binding protein 2)
- PDK4 (pyruvate dehydrogenase kinase 4)
- MVD (mevalonate diphosphate decarboxylase)
- GINS4 (GINS complex subunit 4)
- LAMA3 (laminin subunit alpha 3)
- CTNNBL1 (catenin beta like 1)
- SNAPC2 (small nuclear RNA activating complex polypeptide 2)
- ARHGDIB (Rho GDP dissociation inhibitor beta)
- ZC3H12A (zinc finger CCCH-type containing 12A)
- ZNF747 (zinc finger protein 747)
- RIN1 (Ras and Rab interactor 1)
- ARRB2 (arrestin beta 2)
- KIAA0319L (KIAA0319 like)
- KRT8P12 (keratin 8 pseudogene 12)
- ZC3H3 (zinc finger CCCH-type containing 3)
- HIVEP3 (HIVEP zinc finger 3)
- FHOD1 (formin homology 2 domain containing 1)
- GNL2 (G protein nucleolar 2)
- TENT5C (terminal nucleotidyltransferase 5C)
- AHDC1 (AT-hook DNA binding motif containing 1)
- ZCWPW1 (zinc finger CW-type and PWWP domain containing 1)
- IFT54 (intraflagellar transport 54)
- PTPRU (protein tyrosine phosphatase receptor type U)
- MFAP2 (microfibril associated protein 2)
- RNF39 (ring finger protein 39)
- UNC119 (unc-119 lipid binding chaperone)
- STEAP4 (STEAP4 metalloreductase)
- HOOK1 (hook microtubule tethering protein 1)
- RFWD3 (ring finger and WD repeat domain 3)
- UBE2O (ubiquitin conjugating enzyme E2 O)
- ABLIM3 (actin binding LIM protein family member 3)
- ZNF34 (zinc finger protein 34)
- ZNHIT2 (zinc finger HIT-type containing 2)
- ROBO3 (roundabout guidance receptor 3)
- PCDHGA10 (protocadherin gamma subfamily A, 10)
- ITGA3 (integrin subunit alpha 3)
- KIF13A (kinesin family member 13A)
- GRTP1 (growth hormone regulated TBC protein 1)
- RAB11FIP5 (RAB11 family interacting protein 5)
- USP5 (ubiquitin specific peptidase 5)
- RBM19 (RNA binding motif protein 19)
- ARC (activity regulated cytoskeleton associated protein)
- ONECUT2 (one cut homeobox 2)
- B3GALT4 (beta-1,3-galactosyltransferase 4)
- KLHL21 (kelch like family member 21)
- RNF126P1 (ring finger protein 126 pseudogene 1)
- NRGN (neurogranin)
- MFSD11 (major facilitator superfamily domain containing 11)
- HMOX1 (heme oxygenase 1)
- LRRC8E (leucine rich repeat containing 8 VRAC subunit E)
- IFIT1 (interferon induced protein with tetratricopeptide repeats 1)
- PLD3 (phospholipase D family member 3)
- PDE8B (phosphodiesterase 8B)
- TSSC4 (tumor suppressing subtransferable candidate 4)
- RPAP1 (RNA polymerase II associated protein 1)
- GBP2 (guanylate binding protein 2)
- KMT5A (lysine methyltransferase 5A)
- MANBA (mannosidase beta)
- TTBK2 (tau tubulin kinase 2)
- USP27X (ubiquitin specific peptidase 27 X-linked)
- AP1B1 (adaptor related protein complex 1 subunit beta 1)
- RAB36 (RAB36, member RAS oncogene family)
- MMP15 (matrix metallopeptidase 15)
- SLC9A8 (solute carrier family 9 member A8)
- SLC12A9 (solute carrier family 12 member 9)
- PACS1 (phosphofurin acidic cluster sorting protein 1)
- XRCC2 (X-ray repair cross complementing 2)
- BBC3 (BCL2 binding component 3)
- WDR91 (WD repeat domain 91)
